Vitamin K4_CHP-212
Homo sapiens, Harmonizome dataset Tahoe Therapeutics Tahoe 100M Perturbation Atlas

Vitamin K4 perturbation in CHP-212 cell line (Tahoe Therapeutics)

Set type: drug perturbation
Association: gene-drug perturbation associations by differential expression of gene following drug perturbation
Measurement: gene expression by RNA-seq

Increased expression (100):
- LSAMP (limbic system associated membrane protein)
- NALF1 (NALCN channel auxiliary factor 1)
- VCL (vinculin)
- NRG1 (neuregulin 1)
- PTPRD (protein tyrosine phosphatase receptor type D)
- LRFN5 (leucine rich repeat and fibronectin type III domain containing 5)
- FMN1 (formin 1)
- RNF213 (ring finger protein 213)
- IGFBP3 (insulin like growth factor binding protein 3)
- CADM2 (cell adhesion molecule 2)
- AKAP12 (A-kinase anchoring protein 12)
- CEMIP (cell migration inducing hyaluronidase 1)
- BCAS3 (BCAS3 microtubule associated cell migration factor)
- FRMD4A (FERM domain containing 4A)
- RBMS3 (RNA binding motif single stranded interacting protein 3)
- ANTXR1 (ANTXR cell adhesion molecule 1)
- DLC1 (DLC1 Rho GTPase activating protein)
- BMPR2 (bone morphogenetic protein receptor type 2)
- CRH (corticotropin releasing hormone)
- IMMP2L (inner mitochondrial membrane peptidase subunit 2)
- VEGFA (vascular endothelial growth factor A)
- THSD4 (thrombospondin type 1 domain containing 4)
- HNRNPA1 (heterogeneous nuclear ribonucleoprotein A1)
- GPC5 (glypican 5)
- B2M (beta-2-microglobulin)
- MAML2 (mastermind like transcriptional coactivator 2)
- PACS1 (phosphofurin acidic cluster sorting protein 1)
- EEF2 (eukaryotic translation elongation factor 2)
- TIMP3 (TIMP metallopeptidase inhibitor 3)
- COL4A2 (collagen type IV alpha 2 chain)
- CNTN4 (contactin 4)
- ENO1 (enolase 1)
- AKT3 (AKT serine/threonine kinase 3)
- HSP90AB1 (heat shock protein 90 alpha family class B member 1)
- COL3A1 (collagen type III alpha 1 chain)
- TCF12 (transcription factor 12)
- NREP (neuronal regeneration related protein)
- LINGO2 (leucine rich repeat and Ig domain containing 2)
- RPL23 (ribosomal protein L23)
- BICD1 (BICD cargo adaptor 1)
- EGR1 (early growth response 1)
- KCNQ5 (potassium voltage-gated channel subfamily Q member 5)
- CUX1 (cut like homeobox 1)
- NES (nestin)
- EFNA5 (ephrin A5)
- PTPRG (protein tyrosine phosphatase receptor type G)
- RAD51B (RAD51 paralog B)
- COL4A5 (collagen type IV alpha 5 chain)
- MMP2 (matrix metallopeptidase 2)
- PRKCA (protein kinase C alpha)
- EEF1G (eukaryotic translation elongation factor 1 gamma)
- EGFR (epidermal growth factor receptor)
- DNM3 (dynamin 3)
- RPL17-C18orf32 (RPL17-C18orf32 readthrough)
- ST6GALNAC3 (ST6 N-acetylgalactosaminide alpha-2,6-sialyltransferase 3)
- RERE (arginine-glutamic acid dipeptide repeats)
- B3GALT1 (beta-1,3-galactosyltransferase 1)
- TPM4 (tropomyosin 4)
- MCL1 (MCL1 apoptosis regulator, BCL2 family member)
- SOX4 (SRY-box transcription factor 4)
- ATRX (ATRX chromatin remodeler)
- TRIB2 (tribbles pseudokinase 2)
- EXT1 (exostosin glycosyltransferase 1)
- RANBP17 (RAN binding protein 17)
- SIK2 (salt inducible kinase 2)
- RPL35A (ribosomal protein L35a)
- TGFB1 (transforming growth factor beta 1)
- ASPH (aspartate beta-hydroxylase)
- IGFBP4 (insulin like growth factor binding protein 4)
- MAPK10 (mitogen-activated protein kinase 10)
- TBC1D22A (TBC1 domain family member 22A)
- LDHA (lactate dehydrogenase A)
- STK38L (serine/threonine kinase 38 like)
- HSPD1 (heat shock protein family D (Hsp60) member 1)
- PLPP1 (phospholipid phosphatase 1)
- NPAS2 (neuronal PAS domain protein 2)
- CDH13 (cadherin 13)
- TXNRD1 (thioredoxin reductase 1)
- ZNF146 (zinc finger protein 146)
- ROBO2 (roundabout guidance receptor 2)
- MGAT5 (alpha-1,6-mannosylglycoprotein 6-beta-N-acetylglucosaminyltransferase)
- UNC5C (unc-5 netrin receptor C)
- KCNIP4 (potassium voltage-gated channel interacting protein 4)
- AUTS2 (activator of transcription and developmental regulator AUTS2)
- POTEF (POTE ankyrin domain family member F)
- FHIT (fragile histidine triad diadenosine triphosphatase)
- PRKG1 (protein kinase cGMP-dependent 1)
- PLCB1 (phospholipase C beta 1)
- HDAC4 (histone deacetylase 4)
- AEBP2 (AE binding protein 2)
- CXCL8 (C-X-C motif chemokine ligand 8)
- SLC39A11 (solute carrier family 39 member 11)
- MSI2 (musashi RNA binding protein 2)
- ATRNL1 (attractin like 1)
- PCDH15 (protocadherin related 15)
- RASSF8 (Ras association domain family member 8)
- TFPI (tissue factor pathway inhibitor)
- PBX1 (PBX homeobox 1)
- PDE10A (phosphodiesterase 10A)
- PCDH9 (protocadherin 9)

Decreased expression (100):
DDX1 GAPDH IGF2 FAM13A HELZ UBR5 FNBP1 MEIS2 KDM3A TLE4 LPIN1 ZMYM2 MED13 NPEPPS GBE1 LUC7L3 KMT2C SOS1 ADGRG6 WDR45B RPS2 CLTC ITPRID2 TRIO MAP3K1
HAND2 MEF2A MARCHF6 WSB1 NEK7 GOLGA4 CDH10 ZNF292 XPO1 HIF1A TAF1D PABPC1 TPST1 PPFIBP1 NAMPT SCN9A SPAG9 CDC27 RPL38 MXI1 PPM1D PHIP SEC24D NF1 MBD5
PFKFB4 OGA MBNL2 PCBP2 PAFAH1B1 FNDC3B SQSTM1 TENT2 CASC3 MAP3K2 FXR1 MDM2 TET2 AP2B1 SREBF2 TRA2A LMNA MLLT10 ANKHD1 REV3L PTK2 FBXL20 NFAT5 SRP54 SETD5
NBAS PUM2 UBA6 ARHGEF12 SON ZNF148 PKM RFX2 RIOK3 ACSL3 PELI1 MTDH FBXO11 PRRC2C PRPF8 H1-4 DTNA BNIP3 EPRS1 DNMBP UBE2O TENT5A ZNF207 USPL1 POLR2A
